Experiment: KMT2A CHROMTRANSLOC HUMAN GSE15013 CREEDSID GENE 1506 DOWN
Species: Homo sapiens
Database: ChEA3 benchmark signatures
Content: genes that go down after a single transcription factor is knocked out, knocked down or overexpressed (GEO study)

Genes (351):
PCYOX1L, TMEM170B, TMEM176A, IGFBP7, PTMA, NARF, ATP8B4, CD69, COMMD3, MYO1G, PRR11, NLRC5, NAMPT, BMI1, TMEM230, RNASE2, CDK2AP1, GAS5, SH3BGRL, PABPC3, NARS1, AIF1, LCP1, MIF, SLC25A5,
STAT1, PRPF8, IL17RA, PKD1P1, AZU1, CXCR4, PCDH9, CES1, EEF1B2, MARCKSL1, NOP10, GLA, TDRD7, COX8A, LILRB1, RPS26, TKTL1, ATP5MG, BAZ1A, ZFR, WHAMMP2, ZFAS1, FTL, OAZ1, ACADM,
HSPA1A, SNHG8, NPIPB5, TARBP1, IER5, HNRNPU, CS, AHR, HOXA10, LYSMD2, RPL18, MT1E, TCIRG1, LUZP6, PHACTR3, EIF3L, PRG2, RPL36, NDUFB5, MEIS1, SEC11A, UFC1, SAT1, PFKFB3, PTMAP5,
PPIA, HBB, LINC01002, MAN2A2, METRNL, TRBC1, ACADVL, DYNLT5, CTSG, GTF3A, ARHGEF18, HLA-C, UBA2, EIF3D, S100A10, MEST, CX3CR1, S100A4, EID1, ZNF521, AUP1, CACNA2D4, PNP, CHCHD10, XIST,
ID2B, CT45A1, OXA1L, SPPL2A, RPS8, SENP6, ACSL1, GTSF1, HSP90AB1, ANXA5, H2AC19, BTG1, LAPTM5, SELENOF, SNURF, MAFB, BIN2, BHLHE41, MPEG1, EIF3K, SLA, PDCD10, MYL12B, VDAC2, PI4KAP1,
MT1H, COX5B, FGL2, SCP2, ACTR2, FGR, ODC1, CCDC152, NBPF14, RPS25, APOC2, CLEC11A, SLC25A6, PTDSS1, CHCHD2, PECAM1, ATP5PF, NDUFB9, PILRB, SNHG6, MICAL1, MT1X, PRR13, CCL23, ABHD3,
GYG1, CAT, HADHB, IFI30, TSPO, PSTPIP2, MFSD1, ZNF721, ATG3, COXFA4, NDUFA1, PGK1, NIPSNAP2, CHSY1, LAMP5, BTBD1, BTF3, RPL12, PSMA4, ADGRG6, TPI1, TP53INP2, PCMT1, FCGR1BP, SCPEP1,
SERPINB2, UQCRH, HOXA9, POLR2J, NPTN, GOLGA8A, RPL23, SRGN, PARP8, CSTA, HSP90AA1, CLEC2B, CD63, YBX1, CDK5RAP3, RPS3, ELANE, SDCBP, MTCH1, CSF3R, PSAP, TOMM6, HMGN1, HSH2D, EIF3CL,
SATB1, H4C3, LILRB2, FAM107B, COX6C, SLC25A3, COX5A, SNX10, SPCS1, IGLL1, MT-ND3, PSMB4, MBNL1, NUCB2, IL1B, PARK7, TXNIP, FTH1P5, ZBTB16, HNRNPA2B1, RAP1B, ARHGAP45, GOLGA8H, COX4I1, S100A6,
CD37, EREG, AKR7A2, CCL5, PHB2, EXOC1, RPS11, UQCRB, TMSB4X, DACH1, NBPF15, QARS, RNASE3, TMEM167A, FCGR1CP, NEK7, ABHD17A, MEF2C, GNG5, TSC22D3, COX7A2, LRRFIP1, MSLN, NACA, TRIM73,
PABPC1, PRDX1, NXF1, EIF3H, NCF1, PSME2, CYC1, TOMM7, YWHAZ, BASP1, PAN3, BABAM2, CIB1, HLA-E, MT-CO3, PGAM1, SLC22A15, ARPC2, CAPG, MRPL33, ANXA2, SRP14, CCT8, RPL3, ICAM2,
TMBIM4, NFIL3, CD1D, WARS1, HOXA5, RPL4, RFLNB, FCN1, RPL19, RPL7A, PRAME, RPL38, DAP3, PTPN6, C3AR1, RIPOR2, DDX60L, DMXL2, IQGAP1, PLD3, CLC, SRSF11, PABPC4, MT1HL1, RPS15,
CEBPB, UQCR10, FTH1, BEX1, ICAM3, XAGE1B, SMCO4, GHITM, VAMP8, SCO2, GAPDH, MT2A, NBPF9, HEXB, ANXA2R, KCNE5, IFNGR1, FCER1G, AK2, SOCS2, MYO1F, GABARAPL2, ATP6V1F, DDX39A, CAPZA1,
MMRN1, NOP53, COX6B1, NCF1C, ATP5MC3, RPL8, NSUN5, ALOX5AP, SPAG6, CT45A3, MYCBP2, HDAC1, RPLP0P6, HCLS1, HK3, APOBEC3A, BLOC1S6, LGALS1, IRS2, S100A12, GPR160, ATP5F1B, TXNDC12, RAC2, ATP5F1E,
WDR83OS
